CPC013 HEPG2 6H-BRD-K16180117-10.0
Homo sapiens, Enrichr library LINCS L1000 Chem Pert

Set type: genes differentially expressed after treatment with a drug or compound
Resource: https://clue.io/

Up-regulated or higher (45):
- TANC2 (tetratricopeptide repeat, ankyrin repeat and coiled-coil containing 2)
- ZNF816 (zinc finger protein 816)
- BNC2 (basonuclin zinc finger protein 2)
- APEH (acylaminoacyl-peptide hydrolase)
- ARHGAP28 (Rho GTPase activating protein 28)
- PYY (peptide YY)
- ADO (2-aminoethanethiol dioxygenase)
- KCND3 (potassium voltage-gated channel subfamily D member 3)
- HSPA1A (heat shock protein family A (Hsp70) member 1A)
- CSN1S1 (casein alpha s1)
- PYGL (glycogen phosphorylase L)
- LAGE3 (L antigen family member 3)
- HINT1 (histidine triad nucleotide binding protein 1)
- VIPAS39 (VPS33B interacting protein, apical-basolateral polarity regulator, spe-39 homolog)
- FERMT2 (FERM domain containing kindlin 2)
- EIF3G (eukaryotic translation initiation factor 3 subunit G)
- ARID4A (AT-rich interaction domain 4A)
- AASS (aminoadipate-semialdehyde synthase)
- CREB3L1 (cAMP responsive element binding protein 3 like 1)
- STUB1 (STIP1 homology and U-box containing protein 1)
- STX1A (syntaxin 1A)
- TIMELESS (timeless circadian regulator)
- CALD1 (caldesmon 1)
- ERAP1 (endoplasmic reticulum aminopeptidase 1)
- TSPAN6 (tetraspanin 6)
- AAK1 (AP2 associated kinase 1)
- SRSF11 (serine and arginine rich splicing factor 11)
- BCAT1 (branched chain amino acid transaminase 1)
- ZDHHC6 (zDHHC palmitoyltransferase 6)
- INHBE (inhibin subunit beta E)
- NPY4R (neuropeptide Y receptor Y4)
- BBS4 (Bardet-Biedl syndrome 4)
- DNTTIP2 (deoxynucleotidyltransferase terminal interacting protein 2)
- ZBTB3 (zinc finger and BTB domain containing 3)
- EIF4B (eukaryotic translation initiation factor 4B)
- RNH1 (ribonuclease/angiogenin inhibitor 1)
- BCAP29 (B cell receptor associated protein 29)
- PGGT1B (protein geranylgeranyltransferase type I subunit beta)
- BTBD3 (BTB domain containing 3)
- FEZ2 (fasciculation and elongation protein zeta 2)
- BRCA1 (BRCA1 DNA repair associated)
- GNAS (GNAS complex locus)
- CCDC81 (coiled-coil domain containing 81)
- DNAI2 (dynein axonemal intermediate chain 2)
- TM9SF3 (transmembrane 9 superfamily member 3)

Down-regulated or lower (54):
CTNNA1, KYAT3, SCCPDH, DECR2, RASGRF1, TRMT5, CALCB, FIS1, BMP7, ALOX5AP, ITGAE, COL6A2, SGCB, ADRA2A, CTBP2, ACO2, FRMPD4, FBXO9, ADK, HHEX, ZNF83, DVL3, CHERP, ADRB3, RAB3GAP1,
PPIB, ARFGAP1, GNG11, CD80, DNAJC4, DHRS2, HLA-F-AS1, LGI1, ABR, CTTN, SKP1, RADX, DTX2, DYRK1B, COL8A1, USP19, DLEC1, DPYD, NQO2, OR10J1, CPOX, NRTN, ZNF821, PSMC6, PRB1,
TMEM109, DENR, NRSN2, BBIP1
